# Norepinephrine (hydrochloride)_NCI-H1792

Organism: Homo sapiens
Source: Harmonizome dataset Tahoe Therapeutics Tahoe 100M Perturbation Atlas
Set type: drug perturbation
Association: gene-drug perturbation associations by differential expression of gene following drug perturbation
Measurement: gene expression by RNA-seq

Norepinephrine (hydrochloride) perturbation in NCI-H1792 cell line (Tahoe Therapeutics)

Increased expression (100):
- CD44 (CD44 molecule (IN blood group))
- ANKRD28 (ankyrin repeat domain 28)
- GFPT2 (glutamine--fructose-6-phosphate transaminase 2)
- SMAD3 (SMAD family member 3)
- ABTB2 (ankyrin repeat and BTB domain containing 2)
- STC1 (stanniocalcin 1)
- ABL2 (ABL proto-oncogene 2, non-receptor tyrosine kinase)
- PLOD2 (procollagen-lysine,2-oxoglutarate 5-dioxygenase 2)
- PITPNC1 (phosphatidylinositol transfer protein cytoplasmic 1)
- SIPA1L1 (signal induced proliferation associated 1 like 1)
- ATXN1 (ataxin 1)
- EXT1 (exostosin glycosyltransferase 1)
- ASPH (aspartate beta-hydroxylase)
- AGAP1 (ArfGAP with GTPase domain, ankyrin repeat and PH domain 1)
- ALCAM (activated leukocyte cell adhesion molecule)
- FAM107B (family with sequence similarity 107 member B)
- INTS6 (integrator complex subunit 6)
- HIVEP2 (HIVEP zinc finger 2)
- RIGI (RNA sensor RIG-I)
- ERRFI1 (ERBB receptor feedback inhibitor 1)
- ZSWIM6 (zinc finger SWIM-type containing 6)
- NFATC2 (nuclear factor of activated T cells 2)
- HMGA2 (high mobility group AT-hook 2)
- CAMK1D (calcium/calmodulin dependent protein kinase ID)
- TGFB1 (transforming growth factor beta 1)
- MAGI2 (membrane associated guanylate kinase, WW and PDZ domain containing 2)
- RABGEF1 (RAB guanine nucleotide exchange factor 1)
- MACF1 (microtubule actin crosslinking factor 1)
- SP100 (SP100 nuclear body protein)
- AADAC (arylacetamide deacetylase)
- NAP1L1 (nucleosome assembly protein 1 like 1)
- RPL4 (ribosomal protein L4)
- STAT3 (signal transducer and activator of transcription 3)
- PARP14 (poly(ADP-ribose) polymerase family member 14)
- ELL2 (elongation factor for RNA polymerase II 2)
- HNRNPA2B1 (heterogeneous nuclear ribonucleoprotein A2/B1)
- ADM (adrenomedullin)
- P4HA1 (prolyl 4-hydroxylase subunit alpha 1)
- NAV2 (neuron navigator 2)
- PABPC1 (poly(A) binding protein cytoplasmic 1)
- NPM1 (nucleophosmin 1)
- STAT1 (signal transducer and activator of transcription 1)
- GBE1 (1,4-alpha-glucan branching enzyme 1)
- HIPK2 (homeodomain interacting protein kinase 2)
- B2M (beta-2-microglobulin)
- CRIM1 (cysteine rich transmembrane BMP regulator 1)
- CALU (calumenin)
- YBX3 (Y-box binding protein 3)
- IL6ST (interleukin 6 cytokine family signal transducer)
- SOD2 (superoxide dismutase 2)
- EZR (ezrin)
- PNPT1 (polyribonucleotide nucleotidyltransferase 1)
- MYO10 (myosin X)
- PEAK1 (pseudopodium enriched atypical kinase 1)
- ARIH1 (ariadne RBR E3 ubiquitin protein ligase 1)
- TM4SF1 (transmembrane 4 L six family member 1)
- ATP2B1 (ATPase plasma membrane Ca2+ transporting 1)
- MT2A (metallothionein 2A)
- NEDD4L (NEDD4 like E3 ubiquitin protein ligase)
- HSP90B1 (heat shock protein 90 beta family member 1)
- MAST4 (microtubule associated serine/threonine kinase family member 4)
- RPL11 (ribosomal protein L11)
- TFPI2 (tissue factor pathway inhibitor 2)
- APBB2 (amyloid beta precursor protein binding family B member 2)
- MAP4K4 (mitogen-activated protein kinase kinase kinase kinase 4)
- PALM2AKAP2 (PALM2 and AKAP2 fusion)
- IFIH1 (interferon induced with helicase C domain 1)
- EMP1 (epithelial membrane protein 1)
- EIF2AK2 (eukaryotic translation initiation factor 2 alpha kinase 2)
- JUN (Jun proto-oncogene, AP-1 transcription factor subunit)
- FOS (Fos proto-oncogene, AP-1 transcription factor subunit)
- SYAP1 (synapse associated protein 1)
- IFI6 (interferon alpha inducible protein 6)
- TPT1 (tumor protein, translationally-controlled 1)
- IER3 (immediate early response 3)
- LHFPL2 (LHFPL tetraspan subfamily member 2)
- OSBPL8 (oxysterol binding protein like 8)
- RHCG (Rh family C glycoprotein)
- LDHA (lactate dehydrogenase A)
- LOXL2 (lysyl oxidase like 2)
- REL (REL proto-oncogene, NF-kB subunit)
- GALNT18 (polypeptide N-acetylgalactosaminyltransferase 18)
- IGF1R (insulin like growth factor 1 receptor)
- MBNL1 (muscleblind like splicing regulator 1)
- NAMPT (nicotinamide phosphoribosyltransferase)
- FOSB (FosB proto-oncogene, AP-1 transcription factor subunit)
- TMTC2 (transmembrane O-mannosyltransferase targeting cadherins 2)
- LAMC1 (laminin subunit gamma 1)
- EREG (epiregulin)
- ANXA1 (annexin A1)
- BAZ1A (bromodomain adjacent to zinc finger domain 1A)
- APP (amyloid beta precursor protein)
- MCL1 (MCL1 apoptosis regulator, BCL2 family member)
- CTBP2 (C-terminal binding protein 2)
- DNAJA1 (DnaJ heat shock protein family (Hsp40) member A1)
- ECE1 (endothelin converting enzyme 1)
- SLC25A37 (solute carrier family 25 member 37)
- SLC7A2 (solute carrier family 7 member 2)
- PHLPP1 (PH domain and leucine rich repeat protein phosphatase 1)
- ADAR (adenosine deaminase RNA specific)

Decreased expression (100):
- IGFBP3 (insulin like growth factor binding protein 3)
- TMSB10 (thymosin beta 10)
- P4HB (prolyl 4-hydroxylase subunit beta)
- FTH1 (ferritin heavy chain 1)
- LOX (lysyl oxidase)
- NRP1 (neuropilin 1)
- GOLGA4 (golgin A4)
- RUNX2 (RUNX family transcription factor 2)
- ABCA1 (ATP binding cassette subfamily A member 1)
- OSMR (oncostatin M receptor)
- ZEB2 (zinc finger E-box binding homeobox 2)
- NPC1 (NPC intracellular cholesterol transporter 1)
- SRGAP1 (SLIT-ROBO Rho GTPase activating protein 1)
- ARHGAP5 (Rho GTPase activating protein 5)
- PID1 (phosphotyrosine interaction domain containing 1)
- GLCCI1 (glucocorticoid induced 1)
- POTEF (POTE ankyrin domain family member F)
- MRPS6 (mitochondrial ribosomal protein S6)
- FTL (ferritin light chain)
- RBPJ (recombination signal binding protein for immunoglobulin kappa J region)
- GAPDH (glyceraldehyde-3-phosphate dehydrogenase)
- KMT2C (lysine methyltransferase 2C)
- PDIA3 (protein disulfide isomerase family A member 3)
- VEGFA (vascular endothelial growth factor A)
- CSGALNACT1 (chondroitin sulfate N-acetylgalactosaminyltransferase 1)
- MON2 (MON2 regulator of endosome-to-Golgi trafficking)
- RICTOR (RPTOR independent companion of MTOR complex 2)
- RAB27B (RAB27B, member RAS oncogene family)
- MEF2A (myocyte enhancer factor 2A)
- HSPA5 (heat shock protein family A (Hsp70) member 5)
- S100A6 (S100 calcium binding protein A6)
- PHLDA1 (pleckstrin homology like domain family A member 1)
- GPRC5A (G protein-coupled receptor class C group 5 member A)
- SEMA3A (semaphorin 3A)
- LMAN1 (lectin, mannose binding 1)
- RALA (RAS like proto-oncogene A)
- EGR1 (early growth response 1)
- LOC112694756 (uncharaterized LOC112694756)
- ARID3B (AT-rich interaction domain 3B)
- DPYD (dihydropyrimidine dehydrogenase)
- PTPN12 (protein tyrosine phosphatase non-receptor type 12)
- TMEM131 (transmembrane protein 131)
- SMURF1 (SMAD specific E3 ubiquitin protein ligase 1)
- HIF1A (hypoxia inducible factor 1 subunit alpha)
- SRP54 (signal recognition particle 54)
- RNF145 (ring finger protein 145)
- ADD3 (adducin 3)
- SREBF2 (sterol regulatory element binding transcription factor 2)
- GPC6 (glypican 6)
- RPL35A (ribosomal protein L35a)
- HMGA1 (high mobility group AT-hook 1)
- KLF7 (KLF transcription factor 7)
- PRSS3 (serine protease 3)
- CLMP (CXADR like cell adhesion molecule)
- TFPI (tissue factor pathway inhibitor)
- PRRX1 (paired related homeobox 1)
- PFN1 (profilin 1)
- PTGIS (prostaglandin I2 synthase)
- VRK2 (VRK serine/threonine kinase 2)
- RAI14 (retinoic acid induced 14)
- MAP1B (microtubule associated protein 1B)
- LRRC8C (leucine rich repeat containing 8 VRAC subunit C)
- NBAS (NBAS subunit of NRZ tethering complex)
- AAK1 (AP2 associated kinase 1)
- PRRC2C (proline rich coiled-coil 2C)
- RB1CC1 (RB1 inducible coiled-coil 1)
- ITGB3 (integrin subunit beta 3)
- RAP1B (RAP1B, member of RAS oncogene family)
- PTEN (phosphatase and tensin homolog)
- SETD5 (SET domain containing 5)
- BCAT1 (branched chain amino acid transaminase 1)
- SDK1 (sidekick cell adhesion molecule 1)
- PLIN2 (perilipin 2)
- DLG1 (discs large MAGUK scaffold protein 1)
- ZFAND3 (zinc finger AN1-type containing 3)
- PSD3 (pleckstrin and Sec7 domain containing 3)
- LIMCH1 (LIM and calponin homology domains 1)
- RNF149 (ring finger protein 149)
- UBE2H (ubiquitin conjugating enzyme E2 H)
- RPLP1 (ribosomal protein lateral stalk subunit P1)
- ATP13A3 (ATPase 13A3)
- BLZF1 (basic leucine zipper nuclear factor 1)
- ZMYND8 (zinc finger MYND-type containing 8)
- YBX1 (Y-box binding protein 1)
- ZNF804A (zinc finger protein 804A)
- TRPC4AP (transient receptor potential cation channel subfamily C member 4 associated protein)
- EEF2 (eukaryotic translation elongation factor 2)
- CAB39 (calcium binding protein 39)
- GRB10 (growth factor receptor bound protein 10)
- CSGALNACT2 (chondroitin sulfate N-acetylgalactosaminyltransferase 2)
- LRRC49 (leucine rich repeat containing 49)
- DCBLD2 (discoidin, CUB and LCCL domain containing 2)
- AKAP12 (A-kinase anchoring protein 12)
- CIB1 (calcium and integrin binding 1)
- LGALS1 (galectin 1)
- CNOT2 (CCR4-NOT transcription complex subunit 2)
- GOSR1 (golgi SNAP receptor complex member 1)
- SMAD4 (SMAD family member 4)
- PDPK1 (3-phosphoinositide dependent protein kinase 1)
- SOS2 (SOS Ras/Rho guanine nucleotide exchange factor 2)
